Organism: Homo sapiens
Source: Enrichr library HDSigDB Human 2021
Set type: gene signatures collected for Huntington's disease research
Resource: https://www.hdinhd.org/

Genes (20):
DSG1, DSP, HTR2C, INSYN2B, KCNG1, KLHL14, LRRC55, LRRN3, OLFM3, PCDH20, PCDHB6, PCDHGA2, PCSK1, POU6F2, RPRM, SFMBT2, SLITRK6, STMN2, TNNT2, WT1

Set: Up-regulated Genes In HdhQ111 Vs WT Mice GSE97101
Study: GSE97101
